# LJP008 A375 24H-pracinostat-0.04

Organism: Homo sapiens
Source: Enrichr library LINCS L1000 Chem Pert
Set type: genes differentially expressed after treatment with a drug or compound
Resource: https://clue.io/

Up-regulated or higher (67):
- ADH1B (alcohol dehydrogenase 1B (class I), beta polypeptide)
- AKR1B10 (aldo-keto reductase family 1 member B10)
- AMIGO2 (adhesion molecule with Ig like domain 2)
- APOC1 (apolipoprotein C1)
- ARPP19 (cAMP regulated phosphoprotein 19)
- BIRC2 (baculoviral IAP repeat containing 2)
- C3 (complement C3)
- CCN1 (cellular communication network factor 1)
- CD24 (CD24 molecule)
- CD44 (CD44 molecule (IN blood group))
- CD55 (CD55 molecule (Cromer blood group))
- CDCP1 (CUB domain containing protein 1)
- CDH1 (cadherin 1)
- CDKN1C (cyclin dependent kinase inhibitor 1C)
- CLC (Charcot-Leyden crystal galectin)
- CNN3 (calponin 3)
- CORO1C (coronin 1C)
- CPA3 (carboxypeptidase A3)
- CSRP1 (cysteine and glycine rich protein 1)
- CXCL14 (C-X-C motif chemokine ligand 14)
- DUSP10 (dual specificity phosphatase 10)
- DYNLT3 (dynein light chain Tctex-type 3)
- ENTPD3 (ectonucleoside triphosphate diphosphohydrolase 3)
- F2RL1 (F2R like trypsin receptor 1)
- FABP4 (fatty acid binding protein 4)
- FGFR4 (fibroblast growth factor receptor 4)
- GALNT6 (polypeptide N-acetylgalactosaminyltransferase 6)
- HMGCS2 (3-hydroxy-3-methylglutaryl-CoA synthase 2)
- HS3ST1 (heparan sulfate-glucosamine 3-sulfotransferase 1)
- LAMC2 (laminin subunit gamma 2)
- LGALS1 (galectin 1)
- MALL (mal, T cell differentiation protein like)
- MARCKS (myristoylated alanine rich protein kinase C substrate)
- MET (MET proto-oncogene, receptor tyrosine kinase)
- MFAP5 (microfibril associated protein 5)
- MMD (monocyte to macrophage differentiation associated)
- MMP12 (matrix metallopeptidase 12)
- MMP7 (matrix metallopeptidase 7)
- NIPSNAP1 (nipsnap homolog 1)
- PDLIM1 (PDZ and LIM domain 1)
- PDLIM3 (PDZ and LIM domain 3)
- PLAAT3 (phospholipase A and acyltransferase 3)
- PLAU (plasminogen activator, urokinase)
- PLEK2 (pleckstrin 2)
- PLS1 (plastin 1)
- PLXNC1 (plexin C1)
- PPIC (peptidylprolyl isomerase C)
- RAB29 (RAB29, member RAS oncogene family)
- RGS2 (regulator of G protein signaling 2)
- S100A4 (S100 calcium binding protein A4)
- SCGB1D2 (secretoglobin family 1D member 2)
- SCGB2A2 (secretoglobin family 2A member 2)
- SCNN1A (sodium channel epithelial 1 subunit alpha)
- SERPINB5 (serpin family B member 5)
- SLC39A8 (solute carrier family 39 member 8)
- SLPI (secretory leukocyte peptidase inhibitor)
- SPON1 (spondin 1)
- SPP1 (secreted phosphoprotein 1)
- SRD5A1 (steroid 5 alpha-reductase 1)
- SST (somatostatin)
- TFPI2 (tissue factor pathway inhibitor 2)
- THBD (thrombomodulin)
- TMEM158 (transmembrane protein 158)
- TPD52 (tumor protein D52)
- TPD52L1 (TPD52 like 1)
- UGT2B17 (UDP glucuronosyltransferase family 2 member B17)
- UGT2B28 (UDP glucuronosyltransferase family 2 member B28)

Down-regulated or lower (40):
- ODC1 (ornithine decarboxylase 1)
- ADI1 (acireductone dioxygenase 1)
- VDAC1 (voltage dependent anion channel 1)
- SLC5A6 (solute carrier family 5 member 6)
- GATA3 (GATA binding protein 3)
- MSMB (microseminoprotein beta)
- NRCAM (neuronal cell adhesion molecule)
- POSTN (periostin)
- ERBB3 (erb-b2 receptor tyrosine kinase 3)
- COLEC12 (collectin subfamily member 12)
- RGS5 (regulator of G protein signaling 5)
- HLA-DQA1 (major histocompatibility complex, class II, DQ alpha 1)
- CTSO (cathepsin O)
- SELENBP1 (selenium binding protein 1)
- PLCB1 (phospholipase C beta 1)
- EPHA3 (EPH receptor A3)
- MYLK (myosin light chain kinase)
- USP13 (ubiquitin specific peptidase 13)
- MXI1 (MAX interactor 1, dimerization protein)
- TPM1 (tropomyosin 1)
- NME4 (NME/NM23 nucleoside diphosphate kinase 4)
- IL6R (interleukin 6 receptor)
- TRIB3 (tribbles pseudokinase 3)
- HSPD1 (heat shock protein family D (Hsp60) member 1)
- PHACTR2 (phosphatase and actin regulator 2)
- PDZD2 (PDZ domain containing 2)
- CCL20 (C-C motif chemokine ligand 20)
- P3H2 (prolyl 3-hydroxylase 2)
- MEIS2 (Meis homeobox 2)
- SLC11A2 (solute carrier family 11 member 2)
- DLG5 (discs large MAGUK scaffold protein 5)
- CFB (complement factor B)
- VGLL4 (vestigial like family member 4)
- SLC6A8 (solute carrier family 6 member 8)
- STAT6 (signal transducer and activator of transcription 6)
- HMG20B (high mobility group 20B)
- HLA-DQB1 (major histocompatibility complex, class II, DQ beta 1)
- MGLL (monoglyceride lipase)
- STK39 (serine/threonine kinase 39)
- BEX1 (brain expressed X-linked 1)
